Gene set: Trim24 Conjugation Ineffectual Vhl GSE100572 2
Species: Homo sapiens
Database: Enrichr library RNAseq Automatic GEO Signatures Human
Study: GSE100572
Set type: genes differentially expressed between conditions of a GEO RNA-seq study

Up-regulated or higher (250):
RABGGTB, ZFP90, E2F8, SH3BP5, ZNF623, MNS1, FUCA1, PDP2, STK17A, MS4A7, DOP1B, TUT7, SLFN5, ZFP62, HS3ST3B1, AFDN, LPIN1, ZNF232, TRIM16L, HS6ST1, FAM86C1P, CEP83, RTF1, PHLDA1, HEATR6,
ANKRD18DP, ESCO1, SLK, TJP2, SERINC5, FTH1, ZNF503, FBXW8, TOP1MT, RAD50, R3HDM1, ANKZF1, ZNF721, SMOX, DAMA-236L13.20, ACP3, RNF135, MTRES1, HABP4, ARL4C, TFDP2, BTN3A2, RESF1, SEC14L1P1, ELFN1,
RP11-561B11.2, KLHL5, TRIM66, LDLR, ARHGAP32, KLF13, FAM106A, TRIP11, JPH1, DDX31, CCDC88A, ALDOC, SLC1A3, CCDC92, JRKL, LONRF3, TMT1A, VCL, INPP5F, MED18, GAS7, WDFY1, GNL2, ZNF397, HMGB3,
NRP1, ZDHHC9, ETS2, CYP1B1, NKD2, KBTBD11, TNFRSF21, POLI, NUDT16, MTUS1, STARD13, ALMS1, MYO10, ARRDC3, SIRAL2, BHLHE40, IFNAR2, RBM28, PRDM1, ERV3-1, MRNIP, S1PR2, LMLN, ENDOD1, CLCN6,
SASH1, TULP3, CCDC88C, SWAP70, EPAS1, DCAF8, DLX5, NCKAP1, STX6, RP4-576H24.2, PIK3C2B, GCNT1, RP11-347C12.1, PPP1R7, CASC3, STARD9, TBC1D4, MAP4K4, SPIRE1, RP11-111H13.1, MIA3, DDIT4, KPNA5, RPL7L1, GNE,
SPAG9, SYNE2, SNX9, RP5-862P8.2, SLC7A11, FOXO3, NQO1, TIAM1, FKBP5, NOP14, ACACA, KNOP1, CSTB, ARHGAP21, ERCC5, DTX4, NBPF12, WDR31, ANKRD13B, RNF20, R3HDM2, TXNRD1, ANKRD26, MYC, ATRX,
HSD17B7P2, ZNF789, TMEM135, NDFIP1, CHD2, RRAGD, TMEM170B, ALDH1A3, CLIP1, EHD4, JMY, PRAG1, NCR3LG1, EEPD1, RBBP6, SBF2, ZNF763, FNBP1L, RP11-619A10.1, IER5, BNIP3L, BTBD7, SCD, RAB3D, TIPARP,
CLK2, TUBA1A, RBM47, CCDC112, PHF14, SYDE2, GCFC2, SPDYE3, CEP104, RSL1D1, PILRB, H4C15, CEP95, CRIM1, FOXK2, TMEM97, SEMA6A, FBXO10, ELOVL6, EMC2, ATG10, TPCN1, PTGER4, TARS3, MMAA,
MPHOSPH10, PPP3CC, GOLGA5, NEFH, ZNF117, DHFR2, CNR2, GLO1, LONRF1, NUCLEOLIN, HIPK2, SPTAN1, RGS16, GCLC, LRP8, ULBP1, MS4A14, GPR137B, CLMN, AGPAT4, SQLE, FADS2, RFX7, USP47, SLC43A2,
ARHGEF3, GOLIM4, SLC23A2, AP1S3, TBC1D12, QPCTL, FADS1, MNT, GCC2, CYTH1, KIAA1328, PTPN13, RP11-153M3.1, EPB41L3, MAPKBP1, KCNQ3, EMP1, DOCK9, ME1, MPZL1, TRAF3, ZNF550, CYTH3, CD109, APC

Down-regulated or lower (250):
ABCD1, ABHD17B, AC006486.9, ACOX1, ACSL1, ADI1, ANAPC15, ANKRD55, APAF1, APOBR, AQP3, ARHGAP9, ARL6IP5, ARPC4, ATP23, ATP5MC3, AUP1, AXL, BCAP31, BCL2, BIK, BLOC1S1, BMP8B, BNIP2, C16orf54,
C1orf162, C8orf33, CAP1, CARD6, CBL, CCNC, CCND3, CD244, CD36, CD53, CDC42SE1, CDK2, CENPM, CEP97, CEPT1, CERK, CFL1, CHAC1, CHI3L1, CHST11, CHUK, CKLF, CLCF1, CLIC1, CLPTM1L,
CORO1A, CORO7-PAM16, CPNE2, CSPG4, CSRNP2, CST7, CTSB, CTSG, CXCR3, CYP4V2, DHRS9, DIAPH1, DLX3, DSC2, DUSP7, DZANK1, ECD, ECM1, ELAVL1, EPHA1, EVI2B, FAM168B, FAM32A, FANCC, FCGR1A,
FCGR1BP, FCGR1CP, FUCA2, FZD2, GANAB, GGA2, GINS3, GLA, GNAI2, GOSR2, GPR84, GPSM3, GPT2, H4C14, HCST, HDAC9, HSPE1P3, ICMT, IGFBP4, IL12RB1, IL6R, INAVA, JADE2, KCNN4, KCNS1,
KLHDC3, KRT18, LAMP5, LASP1, LAT2, LCP1, LGALS1, LGALS12, LILRA2, LPO, LRRC41, LST1, LYZ, MAP4K2, MAPKAPK3, MCEMP1, METRNL, MLC1, MLEC, MPO, MSN, MSRB1, MSRB3, MTMR6, MTPN,
MTSS2, MYADM, MYBPH, NAGA, NAPSB, NDUFAF5, NDUFS3, NECTIN2, NFAM1, NFE2, NLRC3, NOTCH4, NREP, OGFRL1, OPN3, PABIR2, PAK1, PECAM1, PGAM1, PIP4P2, PLB1, PLEKHA2, PLP2, PLXNC1, PNKD,
PPIE, PPP1R15B, PPP1R18, PREB, PRRG4, PRTN3, PTAFR, PTK2B, PTPA, PTPRN2, RAB15, RAB27A, RAB8A, RABL3, RAC2, RASAL3, RASSF2, RASSF4, RBM4, RCN1, RCSD1, REEP3, RFLNB, RGS18, RHOG,
RNASEK, RNF167, RNF41, RNF5, RPS6KA1, RUBCNL, RXFP1, S100A11, SASH3, SCAMP5, SDC2, SDHD, SEPHS1, SERPINH1, SHMT2, SLC1A5, SLC27A3, SLC35B1, SLC36A4, SLC43A3, SMAGP, SMAP2, SNX17, SPIB, SREK1IP1,
SRGN, ST3GAL4, ST8SIA4, STAR, STK17B, STT3A, SUCNR1, SUSD3, TASL, TBC1D10C, TBC1D2B, TENT5A, TES, TESC, TFDP1, TIFA, TK1, TM6SF1, TMED9, TMEM109, TNFSF13, TNFSF13B, TNS1, TOMM22, TOR1A,
TP53I11, TPI1, TREML2, TSPAN32, TTC38, TUBA4A, TUBA8, TYROBP, UBALD2, UBASH3B, UBE2C, UBE2J1, UNC13D, USP12, VAMP8, VTI1B, WDR83OS, WIPF1, WSB2, XBP1, ZBTB33, ZDHHC16, ZFR, ZNF185, ZWINT
